Gene list: Raloxifene GSE35428 mcf7:336
Species: Homo sapiens
Database: Enrichr library MCF7 Perturbations from GEO
Study: GSE35428
Set type: genes differentially expressed in MCF7 cells after a perturbation
Resource: http://www.ncbi.nlm.nih.gov/geo/

Up-regulated or higher (180):
ACOT4, ACSL1, ADGRG1, AGR2, ALDOC, ANKRD30A, ANXA9, AR, ARHGEF28, ARL3, ARRDC3, ARRDC4, ASB9, ATAD3A, ATG4A, BASP1, BRAT1, C19orf33, CALCR, CARD8-AS1, CCDC107, CCDC146, CCDC83, CCNYL1, CDH26,
CELSR2, CEP19, CFL2, CHPT1, CHST14, CLIC3, CPLANE1, CRYBG3, CSRP2, CXXC5, DCDC2, DEGS2, DLG5, DLX3, DNASE1L2, DYNLT3, ECI1, EFCAB7, EIF4E3, ELAPOR1, ENPP4, ENTREP1, EOGT, EPHA4, EPHX1,
FAM217B, FDPSP2, FKBP4, FLNB, FOSL2, FUT8, GASK1B, GCLM, GGTLC2, GRB14, H4C9, HEATR3, HEATR5A, HECTD3, HLA-DRB1, HLA-DRB5, HOXA5, HPDL, HSPB8, IER3, IFI6, IFT25, IMPA1, IQCE, KCNJ2,
KCNK6, LMO2, LOC100128737, LOC100129461, LOC100505614, LOC100506748, LOC100507307, LOC100507635, LOC100510224, LOC100510542, LOC101928837, LOC221272, LOC284379, LOC652993, LOC727916, LRP11, LRRC8E, LYN, MAFB, MAP4K3, MARCKSL1, MATCAP2, MCEE, MNMIP1, MT-CO3,
NACA2, NHERF1, NKAIN1, NUP42, OSTF1, P2RY2, PGBD3, PHLDA1, PIBF1, PIP4P2, PISD, PKIA, PLEKHH1, PLEKHM3, PNRC2, PREX1, PRKD1, PRPS1, PTGR2, RAMP1, RAPGEFL1, RBL2, RBP7, RDX, REEP1,
REEP6, RET, RHOBTB1, RHOD, RLN2, RNFT1, RPL7AP9, RRAGD, SCNN1A, SELENON, SEMA3B, SLC25A20, SLC2A1, SLC7A5, SLFN5, SLITRK6, SNX24, SOCS2, SOWAHC, SPA17, SPATA9, ST3GAL5, STARD10, STARD5, SULT2B1,
SYTL5, TARP, TCHH, TCIRG1, TGIF2, THEM4, TIPARP, TMEM117, TMEM120B, TMEM164, TMEM63B, TNFRSF1A, TPD52L1, TRAF3IP2, TRGC2, TXNIP, UBE2F, UBLCP1, UGCG, UGDH, ULK1, UTRN, VAMP4, WIPI1, WWC1,
ZBTB25, ZNF185, ZNF225, ZNF329, ZSWIM5

Down-regulated or lower (420):
CTHRC1, CTNNAL1, GBP3, MCM4, GEM, MCM6, DACH1, SHCBP1, FANCI, CAP2, CAV1, CCNE2, ALDH1A3, UGT1A8, CENPU, DNAJC22, VIPR1, QPRT, OIP5, TPBG, LOC100506501, GBP2, MIR21, PRIM1, RAD51,
KLF4, RAD51AP1, HAUS1, INPP4B, BAK1, MREG, IL17RB, STIL, FAT1, H4C3, GFRA1, STC2, POLQ, PBK, NCAPH, ATAD2, RFC5, FAM107B, CDC42-IT1, AOPEP, L1CAM, CDC6, CEP55, PIMREG, GTF2IRD1,
RRM2, ESPL1, VTCN1, PMEPA1, NDC80, TMEM54, MME, LOC642846, HJURP, EGR1, DENND1A, CAMK1D, TMEM181, TTK, CDCA5, PHF19, ANKRD54, PDGFRL, RGS16, MCM2, ELP2, FILIP1L, HAUS7, LY6D, ZWILCH,
CDCA3, OVOS2P, MPZL2, AMFR, UBTD1, SNAI2, FANCG, SEMA4C, MYBL2, ANXA1, SLC75A1, PLOD2, RAPH1, MND1, LY6G5C, NRM, TSPAN1, DDIAS, KIF18B, PCLAF, GPR137C, TUBG1, SMTN, GABBR2, MCM5,
BIRC5, CYTOR, EGLN3, PCDH8, TNFAIP8, STON1, GCHFR, SMAD3, C14ORF181, MCM10, SFN, GPR158, KNTC1, S1PR3, FOXM1, CSTA, DHRS2, MYBL1, ACACB, SAMD11, LINC00173, TGFA, RFC4, SLC39A10, FHL1,
GINS2, UNG, SLC36A4, TLE2, TFPI2, CDC7, COL21A1, GAB2, SOX9, CDC45, TCF19, AHRR, VEGFA, VMP1, SIAH2, CENPQ, SLC25A45, MIR4435-2HG, OXTR, SPDL1, HIVEP3, FN3KRP, GPR87, GUCD1, RPA2,
GNAS-AS1, SDK1, ANLN, WDHD1, GREB1, SERHL2, KIF13B, PCSK2, PPIF, RUMY4, NRIP1, DNAJC12, CD320, SCUBE2, MIR4296, E2F6, KIF11, GPR68, MAD2L1, S100P, RAB31, ALDH3B2, DYNC2I2, HCAR3, PRC1,
CHEK1, IMPA2, FEN1, MAMLD1, ERP27, GRAMD2B, KITLG, LOC81691, CDKN2B, ARHGEF19, PRICKLE1, MED13L, SULF1, POLA1, GMNN, PSMB9, CAV2, ADM, ST6GAL1, RFTN1, GINS3, WEE1, CDC20, TRIP13, OLFM1,
BMP5, RBM24, RMI2, UBE2T, DNA2, LNCAROD, BRCA1, RASD1, DRD1, SLC22A4, HOPX, NEIL3, AURKB, SKA3, AIFM2, LINC00400, LIG1, C5orf34, IGSF9, PPHLN1, MTFR2, CENPW, GINS1, NDP, ZBTB9,
DSCC1, LOC100129406, POLE2, NPY1R, SETBP1, LOC100129104, CD47, PRTFDC1, MAOA, TK1, LOC389765, ELOVL2, CCNA2, LOC728061, DCPH1, ZNF367, CDC25B, SPC25, MATN2, KIF18A, RAD54B, LOC100506325, C4orf46, BEND3, PRAG1,
THBS1, CCDC170, OASL, TSPAN5, CAMK2N1, ABCA12, SLC29A1, SACK1D, LYNX1, SRGAP1, TEX14, PPM1K, RMND1, H4C15, SLC24A3, PRSS23, HSD17B6, HELLS, POLD1, PPRC1, UBE2L6, PTPRG-AS1, BLNK, SFXN1, PCNA,
TMEM254-AS1, TET2, MCM3, SALL2, EPS15L1, UBE2C, ERCC6L, PLCB1, TULP4, KCNK2, GUSB, TUBB6, YBX2, ASF1B, N4BP3, DHFR, DDX11, SLC2A10, EIF3C, MMACHC, BLM, RACGAP1, CPE, ORC6, MELK,
ADORA2A, BUB1B, FIGNL1, PKMYT1, BARD1, CLIP4, ANKRD35, LOC100506828, SRPX, CXCL12, ITGB6, EPR1, MIS18A, HAUS8, SLC35E2A, CDT1, CCND1, TFF1, TENT5B, MKI67, MCM7, NUP155, UHRF1, NUAK1, DTL,
ZNF703, TOP2A, PCED1B, RFC2, PAQR4, NFKBIZ, TPX2, NCAPG2, SERHL, SLC22A5, P2RX4, MAN1A1, PHGDH, SGK3, CENPK, CENPM, KCTD6, BRIP1, CDC25A, TGFBI, PCDH9, CENPO, PCSK6, TFPI, CHD1,
PFKFB3, ARHGEF18, ZWINT, NR2C2AP, TIPIN, PSRC1, EIF4EBP1, RNASEH2A, UGT1A10, TYMS, KIF15, USP1, ZBTB2, PLEKHG4, PSCA, APOBEC3B, LOC100289026, FOS, CFAP206, FAM13A-AS1, PLK4, SGK1, SUV39H1, TDRD1, MYOF,
MFAP2, RFC3, IRF1, WNT2B, KIF23, C1orf226, IGFBPL1, SYT1, NPY5R, RIPOR3, EMC3-AS1, CDK1, GPAT3, CDCA7, E2F7, PRICKLE2, SYNPO2, MAOB, NUF2, CKS1B, SOX3, NEMP1, RMI1, MASTL, EXO1,
AP1S2, MGP, GPRC5A, PDZK1, RERG, BRCA2, TIMP3, LOC284219, CAPG, LOC145474, SPC24, COL28A1, CENPA, PIK3R1, OR7E14P, NCAPG, STARD4, HMCN1, DSN1, E2F8
